Organism: Homo sapiens
Source: Enrichr library Disease Perturbations from GEO
Set type: genes differentially expressed in disease samples or models against controls
Resource: http://www.ncbi.nlm.nih.gov/geo/

Up-regulated or higher (384):
CTDSP1, SELENOP, CRNKL1, NMRAL1, CDC16, SCRG1, COPS6, LINC01305, NAA38, CDK2AP1, ZFYVE21, PIN1P1, PLCG1, ENTPD6, MT1E, RAB33A, EEF1A1P9, EIF3CL, LHPP, HMGN3, HSPA2, ANTKMT, EEF1G, LIG1, NPTN-IT1,
LOC100507328, BSCL2, KRT10-AS1, MT1F, TMEM191A, HSD17B4, ATP13A3-DT, CHRDL1, CMSS1, HIGD2A, PFKFB3, OGFRP1, UXT, HEXIM2, PRDX4, LOC286437, MLPH, ORAI3, FADS1, SGK1, PIPOX, TMEM266, RPS16, C12orf43, CARNS1,
RNF5, EDF1, TUBB2B, OCIAD2, DACH2, RASD1, NUDT18, DDOST, PHYHD1, KLHL15, LHFPL4, RPS5, DROSHA, TNS3, DSTNP2, ACBD6, HTT, DECR1, OLIG1, MAFF, DNAJB2, HAGH, NACAD, LINC00844, VWCE,
PMS2P9, C11orf96, PAX6, USP54, LOC100510649, SLC1A3, GBE1, RPL30, CTSH, MIMS2, PEBP4, GORASP2, FICD, LOC101928837, TUBG1, RPL24, TELO2, SHANK3, HNRNPA1P10, DENND5A, SF3A2, MT1H, HADHB, OLIG2, FTL,
LDOC1, C2orf42, ZNF354B, MIF-AS1, WIF1, GTF2IRD2, CHSY1, TNXA, PRR18, GNPDA1, VPS52, S100B, LOC100507635, ZNF575, SPHAR, DCTN1-AS1, TMEM60, FLNC, ACADVL, PCYOX1L, STOM, TMX2, RPS11, MT-ND2, SST,
CRYAB, ATP10B, NDUFB11, CES2, PITPNC1, CCDC86, ZBED3, TMEM203, PMPCA, FBXO11, CIAO2B, FGFR3, MT-ND4, CYC1, B3GAT1, MGST2, RACGAP1, USP11, GTPBP6, DNAJC8, MAN1C1, RPUSD2, LRP4, SQOR, CSRP2,
TWNK, NHP2, ITGAV, NOL4, ATP6V0E1, ARMCX5, CDC26, TALDO1, PARP1, ARFGAP2, LOC644613, IFI27L2, PARD6A, ETHE1, ZRSR2, MICOS13, KRTAP5-8, SHQ1, TUFM, PTTG1IP, PHGDH, TRAM1L1, EIF3G, ATP2B1-AS1, KCTD21,
UCP2, PLEKHH1, CYB5D2, SNRPD2, SUPT5H, ECSIT, STRADB, TJP1, HAX1, TF, LOC284570, WLS, SOX9, SPCS1, CSRP1, HHATL, LOC286254, MT1HL1, PPP3CA-DT, GSTM5, DUSP2, DPH3, PRXL2B, TRIL, IP6K3,
TPRG1L, TSTD1, GGTLC3, RPN2, CAP1, RASAL1, SPECC1L, DHRS1, PON2, SASH1, MT2A, MT-CO2, MAL, CHID1, SCRIB, RAB24, DBNDD2, ZKSCAN2, GDF1, CIAO1, AFG3L2, PLA2G2C, RPSA, ZNF408, RPS3,
MSRB2, PLEKHO2, NXN, FTH1P5, RPL13A, USP35, IMP4, MT-CO1, FAM107A, ALDH2, DECR2, ARC, MT1X, CUTA, POR, OST4, WDR45B, IER3, THAP4, CLDN11, TPD52L1, GPM6B, SCO2, ENPP2, RPL27A,
DAP3, SERTM1, SOX2-OT, TMEM184C, AGT, HEPACAM, CENATAC, NELFE, WDR45, HMGN4, CFC1B, MT-ATP6, GPR19, ETFB, TRPV6, DBNDD1, ANKRD13D, IFITM2, POMZP3, GNG10, SF3A3, COL16A1, GSKIP, PYROXD1, PSMD14,
CYP27A1, NOP58, DEPTOR, RPS4X, IGSF22, RPLP1, ZNF285, NPC2, ZNF791, SMARCD2, RBKS, CDK5, ECI1, MCF2L-AS1, MEPCE, ATIC, AVPI1, VBP1, PPDPF, DENND2B, CEBPB, NSMCE1, NOL8, SOX8, IFIT3,
NCOA4, LOC100506019, IFITM3, BSG, GJA1, PAM, LOC389765, NDUFB5, MRM2, MGC27345, SRP68, NDRG1, VSIG4, AGAP10P, PSMB10, TBPL1, CDCA7L, CDC34, GSTM3, TRIM73, PCDH8, EFHD1, CHRM1, TAX1BP3, METTL23,
RPS25, ETNPPL, PNOC, JAZF1-AS1, PLPP3, MRPL41, DUSP6, RPLP0, TMED1, LINC01003, CNP, HTRA1, TUBB6, AKT1, ATP6V1G2, LOC100509558, NACC2, EEF2, IFI6, NTAN1, LOC101927151, PRTFDC1, PSAPL1, TRAPPC12, ANKRD34A,
NKAIN1, RTRAF, SLC6A13, C16orf89, PRXL2A, AUP1, TMEM125, DCAF6, NUDT16L1, GABRB1, RPS19, ITM2A, CHMP4A, UBA52, COA3, EFS, PTPRZ1, KCTD12, C2orf81, ETV5, NDUFA13, RAB31, PCK2, ATP5F1B, CRY2,
TIGD1, ZDHHC16, RPL3, CTNNBIP1, MT-CO3, SLC25A6, PIP4K2C, PURA, SPARC

Down-regulated or lower (216):
ACSM1, ADAMTSL5, AK5, ALDH3A1, AMN1, ANKRD12, ANKRD20A9P, ANO8, ARHGEF9, ARNT2, ASNSD1, ATF4, ATRNL1, ATXN7L3, ATXN7L3B, BBC3, BDP1, BEX5, BIRC6, BMP15, C11orf87, C1orf162, C2CD5, C6orf62, CAMK2A,
CAMLG, CFAP157, CHSY3, CLCN3, CNR2, CNTN3, CRYM, CTF1, CWC15, CYP51A1, CYREN, DDB1, DPP10, DPP10-AS1, DTX4, DYNLT3, ENSA, ENTREP2, ERC2, FAM131B, FAM32A, FAM50B, FBXW7, FOLR1, FRRS1L,
G3BP2, GABRA1, GLO1, GOLGA8A, GOLGA8B, GPHRA, GPRASP1, GPX4, GRM5, GTF2H2B, GUCY1A1, GUCY1B1, H1-0, HSP90AA1, HSP90B1, HSPA8, HSPBP1, HSPH1, HTR2A, IGLON5, IL1RAPL2, ILRUN, INKA2-AS1, ISCA1, KCNH8,
KCNT2, KCNV1, KIF21A, LHB, LINGO2, LOC100129603, LOC100287676, LOC100287689, LOC100288092, LOC100288310, LOC100505608, LOC100506828, LOC100507165, LOC100507395, LOC100996286, LOC101928476, LOC101928718, LOC283683, LOC285178, LOC286068, LOC339468, LOC339978, LOC346887, LOC400099, LOC729732,
LRRC4, LRRN3, LUC7L3, MACIR, MAGEE1, MAGEF1, MAGI2, MALAT1, MAP1B, MEST, MFSD6, MICAL1, MIR770, MLIP, MOAP1, MPHOSPH10, MRPS30, MYCBP2, NAE1, NAP1L2, NAP1L3, NAP1L5, NDN, NDRG3, NDUFAB1,
NDUFAF2, NECAB2, NEFL, NHLH1, NHSL3, NME5, NOP14, NPTN, NRCAM, NSUN5P2, NT5C3A, OPCML, OTUD6B-AS1, OXA1L, PABPC3, PAK5, PCDHA1, PGM5-AS1, PIN1, PJA2, PKM, PLCB1, PMS2P5, PPAN, PTENP1,
PTGES2, PTH2R, PTMAP5, RAB9B, RAD21, RANBP2, RAP1GAP2, RASGRP1, RASSF3, REEP5, RGS4, RILP, RNF25, RORB, RPAP2, RPP40, RPS8, RTN1, SCARNA2, SCN2A, SCRN1, SDHAP2, SERINC1, SERPINF1, SETP4,
SLC12A5, SLC25A46, SLC29A3, SLC2A6, SLC9A6, SNAP25, SNHG6, SPATA31F2P, SPATS2, SRRM1, SS18L2, STAC, STRIP1, SUMF1, SYT1, SYT4, TAFA1, TESPA1, TM9SF2, TMEM205, TSACC, TSPAN13, TTC3, TYW3, UNC5A,
UQCRH, USP33, UTF1, VRK1, VSNL1, WASL, WDR7, WNT8B, XPC, ZG16B, ZNF213-AS1, ZNF232, ZNF248, ZNF528, ZNF830, ZRANB2

Gene set: schizophrenia DOID-5419 human GSE12679 sample 768
Study: GSE12679
